Organism: Homo sapiens
Source: DSigDB
Evidence: expression signature from Connectivity Map microarrays

Down in HL60 cells (431):
CCR2, RAB4A, GATA2, SCD, ZNHIT6, SLC2A5, SPAST, CPSF6, ATP13A3, EFCAB14, PTBP3, FPGT, TEX2, NCF1B, RGS1, SUPT16H, CCND2, TNKS, LINC00342, AP1S1, SLC7A6, JPT2, ALDH5A1, HNRNPA3, PAFAH1B1,
MIA3, RAB2A, EPS15, SH2D3C, GNE, ERP44, STK39, FLNB, ICE1, GALNT3, KCTD7, TBL1XR1, BHLHE40, PLAU, TMEM168, AK4, COX11, ATP11B, EIF2S1, ERLIN1, URI1, MAP3K5, DDHD2, CBX6, RAB20,
SNAPC3, PRKY, IPO9, NUP160, EPOR, TOX4, BRIP1, SC5D, LDAH, POLA1, PSIP1, NPAT, ZNF292, GM2A, SLK, MAP4K4, SH3GLB1, DDX18, NACC2, SWAP70, SSX2IP, NENF, PTPN11, MCM4, LANCL1,
ATP5F1C, FASN, DHRS3, TMEM45A, CASP2, GRSF1, SET, MSH6, BTN3A2, NAA40, ATXN10, PIGV, RECK, N4BP2L2, ELOVL6, HK2, CCNE2, TXNIP, SLC2A1, TMEM80, FTO, OPA1, UBR7, SMC5, SPHAR,
EIF5B, PAGR1, ZNF512B, E2F8, APOLD1, AGPAT5, RNF14, CYP51A1, NT5M, PREPL, INSIG2, TMX4, HIP1, PJA2, POGK, AGA, ACTL6A, NCF1, RETREG2, PSTPIP2, BCOR, DCUN1D4, DNA2, SORL1, CCL2,
HMGCR, SLC39A8, SOHLH2, TRAM2, EHD1, PRKDC, IPO7, PCYOX1, STXBP1, RABIF, SYNE3, AASDHPPT, SLA, DIAPH2, SRP72, NSD3, CDC7, DMXL1, MPPE1, SUCLG2, DPYD, BNIP3L, ICMT, PLCXD1, STK38L,
ERCC6L, SEMA4A, INTS7, RSBN1, HMGA2, GSE1, TCFL5, PPFIA4, AMD1, DPH3P1, VGLL4, EMC2, TASOR, IARS2, PAICS, ARHGAP11A, UTP25, SLC6A8, MAT2A, CELF2, INPP4A, ZNF652, CD300A, FBXO16, PANK3,
IDI1, ENO2, UBR5, RBM8A, IRAK3, GCA, DHCR7, WDHD1, CD302, CHD1L, DPY19L2P2, MRPS30, TNFSF10, TFRC, TERF1, CCDC169-SOHLH2, LAMP2, PKP4, PTCH1, NDST1, ERG28, VPS13B, KBTBD11, LIMD1, HILPDA,
FKBP11, MRPS14, SLC2A14, RCBTB2, VPS13D, ERMP1, TNF, PALB2, ARHGAP19, PRKD3, LMAN1, ARHGEF9, DUSP6, PLOD2, TTC3P1, LOC100506403, CTPS1, MAP3K7, EIF1AX, SACS, MCCC2, IDH2, SLC16A3, U2SURP, HGF,
SKP2, SFXN3, CENPI, FAM20B, SMAD2, MPHOSPH9, DIMT1, ARHGEF2, SRI, PIGN, MTMR4, TMEM131L, NEK9, ITGA4, TRIM8, SUB1, STAG2, FAM149B1, NOC3L, PLEKHA2, NNT, ABCE1, ZBTB14, PMS1, MAK16,
CBX5, SLC35D1, CTBP2, MAN1A2, SYNCRIP, MSH3, MEF2A, MRS2, ERAP1, CAMSAP1, WT1, AKAP11, MYBL1, INAVA, DHCR24, DSCC1, MAVS, ORAI3, NHLRC2, ZBED4, PGRMC2, IPO5, KLF11, BNIP3, ZMIZ1,
TBC1D30, CBR4, PCNX1, SASH3, RBM38, ZMYM3, ERLIN2, GALNT2, CD2AP, KCTD9, ABCC1, GPRC5C, LPIN1, GMCL1, SEH1L, UBE2J1, PHOSPHO2-KLHL23, SLC2A3, ZNF395, PRKAR2B, PAIP1, MMUT, TBC1D2B, RUNX1, HELLS,
LRRC37A2, SUCLA2, RAN, PPP1R3D, TTC3, HS2ST1, AGL, RBPJ, EP400, UAP1, VPS37A, TRIM14, PIK3C2B, EIF3A, PRKX, NREP, RRAGD, NUDT21, FKTN, RBM12, SCAMP1, STS, ERO1A, PDHA1, TMEM183BP,
ENDOD1, TLCD3A, TRMT1L, RPL37A, SNX10, FUT4, SQLE, NDRG1, DDX19A, TIA1, NCF1C, BTN3A3, ABCC4, SPTSSA, CDC23, OXCT1, SIKE1, PRKCA, KLHL23, OXSM, IKZF1, POLA2, RASSF2, PIK3CB, FKBP5,
PFAS, TOR1B, PECAM1, TOMM20, SMC2, ARRB1, PTPRO, FBXW2, ISOC1, HLTF, XYLT1, FLI1, FYN, WDR3, MED14, CDV3, LRPPRC, LY75, FAR2, MXI1, UBE2N, MTM1, TNS1, SMIM7, CALHM2,
INSIG1, LRP8, REEP5, ICAM1, SYNJ2, C8orf60, TMEM183A, RABGEF1, ALDH18A1, LTB4R, NUP210, KANK2, ALOX5, ACACA, LPGAT1, LRRD1, PDK1, CAND1, SEPTIN6, UBE2I, SUOX, FANCE, IMPACT, ANXA4, RAB22A,
ADK, SKIC3, RGS13, C1orf174, MTR, MIEF1, APPL1, CROCCP2, C1GALT1C1, LY75-CD302, PRRG1, UNG, GLYR1, DUSP7, NOL12, SLF2, PFKFB3, SMAD3, HMGCS1, RNASEH2B, PDK3, SLC25A15, SYK, RRM2, CX3CR1,
IGF1R, MSH2, PARP4, KDM3A, SOS2, CYP1B1

Up in HL60 cells (384):
DDIT3, H2BC15, CLU, SNORA67, TSPYL2, EMP1, HMOX1, DNAJB4, MINPP1, SOCS6, H2AC7, MTHFS, KLHL25, NFAT5, PPID, UBBP4, TSPAN13, DUSP1, SEC23IP, UBBP1, H4C3, GADD45A, TENT5C, SQSTM1, ZNF79,
MARS1, PTX3, VCPIP1, EPHA4, CCN3, DDX24, MT1H, AMY1A, H1-4, FNDC3A, H4C12, ELOVL5, GOLIM4, TOB2, HSPB1, RCAN1, HTATIP2, DHRS9, MAST3, CPM, BAMBI, MT1HL1, AMY1C, H2BC11, ZNF124,
EFNB2, FGF18, CAP2, DUSP8, CXCL2, MT1E, ANXA1, RECQL, HRH1, CCNP, LOC100996724, LOC100129518, FBXL14, H3C10, BCL2L11, H2AC4, SNORA48, EIF4A1, HERC4, H2AC15, IFNB1, H2AC8, DUSP4, H4C8, CCN1,
RPS10, ID2, DNAJB6, ARK2N, SERPINE2, KLF5, AMY1B, VWA5A, H2AC14, OPHN1, H4C9, TUBB2A, MBNL2, CHAC1, TCP1, H2BC8, SAT1, OASL, SLC5A3, NKRF, H4C2, NGRN, ULBP2, TSPYL4, LINC00273,
NFKB2, IFIT1, MMP1, NXF1, RYBP, MT2A, H4C6, H2BC4, RPL27A, GLB1L, H2AC16, SMG8, NR4A2, FKBP4, SPAG5, KCNA3, TAGLN, GLA, CD44, HSPE1, ACTG1P4, ZBTB40, MT1X, H3C2, ID1,
KLF4, ARC, PPM1E, MARCKS, IER5, LRRC23, HES1, RPS11, MT1P3, ISG15, POLR3G, H4C4, RSRC2, ID2B, PTGS2, ARAP2, HSPA1B, HSPA1A, EEF1D, ID3, H2BC21, SELENOW, ATF7IP, RPL38, SLC16A10,
HSPA1L, PCDH9, HSP90AA1, ZNF335, ZEB1, SLC7A11, NAA16, MMP10, ZFP36L1, CREM, ZNF669, PKNOX1, TOX4, KYNU, MITF, TAF7, UBBP2, ATG2B, MIR22, C2orf42, SIK3, ATP1B1, ZSCAN9, H1-6, HSPA4L,
MRPL18, TOM1, SNORD10, H3C11, H4C1, BAG3, DOK2, PHACTR1, RSRC1, H2AC17, H4C11, PDE4DIP, MXD1, AHSA1, UBE2H, CSRP2, SAR1A, KLF6, HSPA6, THBS4, H2BC10, CXADR, ME1, H4C16, RPL13P5,
F5, SCYL2, PMAIP1, DNAJA4, SMC4, H3C8, SOX4, HEY1, CTH, H3C3, REL, ACBD3, ADAMTS1, NR2F2, FAS, NR4A1, IL6, ZC2HC1A, RHOH, ENGASE, H3C6, ABL2, HBEGF, ST20-MTHFS, ZBTB38,
HEXIM1, C21orf91, USPL1, NUDC, DNAJA1, SLC3A2, GPATCH2, SNORA29, TES, ABHD3, GEM, MS4A6A, TLE4, CACYBP, RPL37A, ESRP1, MTUS1, TUFT1, EGR1, GCLM, H2BC6, HNRNPA1, OSER1, INHBE, DNAJB1,
H2AC13, H2AC12, MBOAT7, HSPA4, SNAP23, IL1R1, NRP1, ATP2C1, EGR2, H4C13, STIP1, SGK1, AREG, H4C14, ATF3, FOSL1, ATF7IP2, PHLDA1, PNOC, SERPINH1, TMEM135, CLK1, AMY2A, FXR1, RPL23,
H2AC11, RPL35A, IFIT3, H3C7, RANGAP1, CHPF2, LOC100996761, MT1G, GLS, TNFSF14, GADD45B, BRF2, TNFAIP6, H2BC5, NFKBIA, MIR22HG, LOC100996756, FOS, UBC, TMEM223, MT1F, CASP4, SPATS2L, AQP1, NR4A3,
H3C1, GABARAPL3, RHOB, JUN, FTH1P5, MIR612, ZNF222, BAG2, H4C5, H3C4, ING1, ATP8B1, GRB10, SNORA21, MON2, H2BC17, ACVR2A, MMP19, FOSB, DOP1B, TFEC, ABHD5, GABPB1, BANP, ZFAND5,
H4C15, LRRFIP2, FBXW7, TPP1, DUSP10, TSC22D2, ATG5, CHORDC1, IFIT2, TRA2B, TCF3, H3C12, ZKSCAN4, PPFIBP1, NQO1, BST2, TDG, FCGR2C, LRIF1, EIF5, IL7R, NEAT1, ITFG2, PRKACB, NUP88,
INHBA, GNG11, FILIP1L, NUFIP1, EGR3, CD83, HSPH1, KHDRBS1, PPP1R15A, GCM1, HBS1L, JMJD6, SOD2, ZC3HAV1, AMY2B, CDC37L1, FTH1, H2BC7, TENT5A, CASP1, VAV3, IL24, ZNF10, RGS16, RIPK2,
GABARAPL1, SRSF7, NCALD, FZD7, ZBTB43, ALAS1, PPP1R10, GNAS, CAMTA2

Down in MCF7 cells (376):
ABCA5, ACSL1, ADAM10, ADD3, AGL, AGTPBP1, AHI1, AHNAK, AKAP11, ALDH1A3, ALMS1, ANGEL2, ANKLE2, ANKS1A, AP1S1, AP3S2, APOOL, APPL1, AREL1, ARFGEF1, ARHGAP5, ARHGEF7, ARPIN-AP3S2, ARRB1, ASPM,
ATAD2B, ATG2B, ATM, ATP11B, ATP13A3, ATP2B1, ATP5F1C, ATP7B, ATRX, ATXN1, AVL9, B3GNT2, BACH1, BBS7, BBX, BCL11B, BCL2, BLTP1, BNIP3L, BPTF, BRCA2, BRWD1, BTBD3, C14orf132, CAMSAP1,
CAPN7, CAPRIN2, CARD8, CASD1, CBR4, CBX5, CCNE2, CCNG2, CCPG1, CCSER2, CDK19, CEMIP, CENPF, CEP170, CHD9, CLASP2, CLCN3, CLDND1, CLIP1, CNOT1, COL4A5, COX20, CPD, CSNK2A1, CSTF2T,
CTDSP2, CTSK, CTTN, DCAF8, DCP2, DDX52, DGCR8, DNAAF4-CCPG1, DNAJC16, DNAJC6, DRAM1, DRC9, DST, DSTYK, DYNC1H1, DZIP3, EDEM1, EDEM3, EEF1AKMT3, EIF2AK2, EIF3A, EIF3M, EIF4A1, ELK3, ENPP4,
ENTPD4, EOGT, EP400, EPHA3, EXPH5, EZH1, FAM168A, FAM30A, FAT1, FBXO3, FEM1C, FKTN, FLNB, FNIP1, FOXN3, FUT9, FZD3, FZD5, GATAD1, GGA2, GLCE, GLS, GNE, GOLGA1, GOLGA3,
GOLGB1, GPRASP1, GPRC5A, GRSF1, GTF2H2B, H2AZ2, HECTD4, HERC1, HERC2, HGSNAT, HNRNPA1, HNRNPD, HS2ST1, IGF2R, INPP4A, INSIG2, IQSEC1, IRGQ, ITGAV, ITPR2, KIAA0485, KIAA0513, KIF1B, KLHDC10, KLHL20,
KMT2A, KPNA1, KPNA4, LGR4, LOC100506076, LOC100506123, LOC100996724, LOC100996761, LPIN2, LRBA, LRRC8B, MACF1, MAML1, MAN1A2, MAP3K7, MAP3K9, MAP4K4, MARCHF6, MARCHF8, MARF1, MBNL1, MBTPS2, MDN1, MED13, MED14,
MED23, MFAP3, MGA, MICAL2, MID1, MIEF1, MIR1306, MKI67, MLEC, MLLT10, MPHOSPH9, MPZL1, MRPS30, MRS2, MRTFB, MSANTD2, MSL2, MTCL1, MTCL2, MTF2, MTMR1, MTMR9, MTUS1, NBEA, NCOA2,
NCOR1, NEDD9, NF1, NFIB, NFX1, NHLRC2, NIPBL, NKTR, NLK, NOTCH2, NPAT, NPEPPS, NRIP1, NUBPL, NUP214, NUP50, OPA1, OSGIN2, PABPN1, PANK3, PAQR3, PCDHA1, PCDHA10, PCDHA11, PCDHA12,
PCDHA13, PCDHA2, PCDHA3, PCDHA4, PCDHA5, PCDHA6, PCDHA7, PCDHA8, PCDHA9, PCDHAC1, PCDHAC2, PCLO, PCNX4, PDE4DIP, PER3, PGAP1, PIAS1, PIK3C2A, PIKFYVE, PIP5K1A, PLAGL2, PODXL, POLR1HASP, PPIP5K2, PPP1R3D,
PREPL, PRKACB, PRKDC, PRRG1, PSD3, QKI, RAB22A, RAB3GAP1, RAB5B, RALGAPA1, RALGAPB, RANBP2, RANBP6, RAPGEF6, RBM3, RBM48, RBM8A, RCBTB1, RERE, REST, RET, RIMS3, RNF38, RO60, ROCK2,
RPL13, RPL37A, RSRP1, SACS, SATB2, SCAF4, SEC23IP, SEC24A, SECISBP2L, SERTAD2, SF1, SFPQ, SGPP1, SH3GLB1, SHROOM2, SKIC3, SLC24A1, SLC35D1, SLC35E2A, SLC4A7, SLC6A14, SLC7A11, SLF2, SMAD4, SMARCC1,
SMC2, SMCHD1, SMG1, SNORA48, SNORA67, SNORD10, SNORD68, SPAG9, SSX2IP, STK38L, SUB1, SUPT7L, SWAP70, SYNE2, SYNJ1, SYNM, TAF9B, TBC1D2B, TBL1X, TBL1XR1, TECPR2, TET3, TGFA, TGFBR2, TGFBRAP1,
THAP1, THNSL1, TIAM1, TMF1, TNKS, TNKS2, TNPO1, TRAF3, TRAK1, TRAPPC10, TRIM2, TRIM23, TRIM66, TRPS1, TRRAP, TULP4, UBR4, UBR5, UFL1, UNC119B, URB1, USP24, USP34, USP9X, UST,
UTP14C, VLDLR, VPS13A, VPS13B, VPS13C, VPS13D, VWA8, WASF3, WDFY3, WDR44, WIPF2, WRN, WWTR1, XK, YIPF6, YTHDC2, ZBED4, ZBTB44, ZFC3H1, ZFTA, ZFYVE16, ZNF106, ZNF180, ZNF236, ZNF318,
ZNF652

Up in MCF7 cells (195):
ABO, ACBD3, ADCY8, ADM, AFDN, ALK, ALMS1, ALPK1, ANKRD10-IT1, ATF3, ATF7IP2, ATP8B1, BRS3, CACNA1G, CALD1, CC2D1A, CCDC181, CCDC88C, CCNL1, CDC42EP3, CDKL1, CFDP1, CLK1, COL2A1, CSRP2,
CXCL8, CXCR4, DAPP1, DBT, DDR1-DT, DIP2A, DMP1, DSPP, DUSP1, EEA1, EGR1, EVI5, FBXW12, FCGR2B, FHL1, FOS, FOXA2, GABBR2, GADD45B, GAS1, GRIA3, GTF2H3, H1-3, H1-5, H3C1,
H3C10, H3C11, H3C12, H3C2, H3C3, H3C4, H3C6, H3C7, H3C8, HAPLN1, HAUS2, HBEGF, HIPK2, HOXB1, HSPA1A, HSPA1B, HSPA1L, HSPA6, HTR7P1, ID2, ID4, IER5, IFT74, IL1RN, ITFG2,
JMJD6, JUN, KCND3, KCNJ13, KLF1, KLHL24, LAT2, LINC00273, LMF1, LOC100506282, LOC647070, LOC729966, LRRC23, LRRC37A, LRRC37A2, LRRC37A3, LRRC37A4P, LYZ, MAGI2, MAP1A, MAP2K7, MBTD1, MDM2, MRC1, MTCL2,
MUC5B, MYH6, MYH7, NACA2, NAG18, NEUROG2, NMUR1, NOVA2, NR2F2, NR4A2, NRG1, NSUN6, NUP88, PAX8, PBOV1, PBRM1, PCK1, PDAP1, PDE4A, PDE4C, PDE4DIP, PDX1, PFDN4, PGF, PIGO,
PKD2L2, PMAIP1, POLH, POLR1B, PPFIA2, PPP1R10, PRB1, PRB4, PTGER3, PTPN22, RAB22A, RABGAP1L, RBPMS, RGCC, RGS12, RGS16, RGS2, RIOK3, RPGR, RPL13P5, RPL35A, RREB1, RSRC2, RUFY3, SAMD9,
SCT, SFTPB, SGK1, SLC11A1, SLC35E1, SLC35E3, SMARCE1P2, SNAPC5, SPAG8, SPANXB1, SPATA1, SPN, SPTLC3, SSX1, TAOK1, TBCAP2, TCF7, TCF7L2, TENT5C, TIMM8A, TMT1A, TNNT3, TNP2, TPM2, TPP1,
TRA2B, TRAK1, TRMT2B, TSR1, TTF1, UBQLN4, USPL1, VAMP5, WIF1, XAGE1B, XRCC2, ZC3H7B, ZMYM5, ZNF160, ZNF385D, ZNF440, ZNF611, ZNF721, ZNF749, ZNF81

Compound: sanguinarine
